LJP006 MCF10A 24H-gefitinib-3.33
Homo sapiens, Enrichr library LINCS L1000 Chem Pert

Set type: genes differentially expressed after treatment with a drug or compound
Resource: https://clue.io/

Up-regulated or higher (156):
ABCA1, ABHD4, ABLIM1, ACKR3, AHNAK, AHNAK2, AKR1C1, AKR1C2, ANGPTL2, ANXA4, APOL1, ATP2B4, ATRX, BCL6, BST2, C1R, C1S, C3, CAPN1, CBLB, CD14, CD47, CD55, CDR2L, CELF2,
CFB, CFD, COL4A5, CP, CRABP2, CSNK1D, CSTA, CTSD, CYP4B1, DCN, DDR1, DDX17, DEFB1, DLG5, DNAJB2, DSP, EFNA1, EGFL6, ELF3, EPHX1, FBLN1, FOSL2, FOXO4, GAA, GATA3,
GLUL, GM2A, GPNMB, GRN, GSN, GSTM3, H2AC6, H2BC12, HCAR3, HMOX1, HPGD, IFI27, IFITM1, IRS1, ISG15, ITGB4, JUP, KLHL24, KRT14, KRT15, KRT19, KRT4, KRT6A, LCN2, LGALS3BP,
LYPD3, MEIS1, MFAP5, MME, MMP1, MTSS1, MUC1, MUC4, MXRA5, NBEA, NDRG1, NUPR1, OPTN, ORAI3, OSMR, OSR2, P4HTM, PAM, PBXIP1, PDCD4, PDGFD, PDGFRA, PEG3, PERP, PI3,
PIK3C2B, PLCB1, PLPPR4, PNRC1, PPL, PROS1, PTGES, PYCARD, QPRT, RAB25, RALGDS, RARRES1, RASGRP1, RASSF2, RPL39L, RTL8C, S100A14, S100A4, S100A9, SAT1, SCNN1A, SCPEP1, SERPINA3, SERPINB13, SERPINB3,
SERPINB4, SERPINF1, SLC16A7, SOD2, SPINT1, SPON2, SPRR1B, SSBP2, ST6GALNAC2, STC1, SYNE2, TACSTD2, TCEAL4, TFAP2A, TMEM45A, TNFAIP2, TNFSF10, TRIM22, TRIM29, TRIM8, TSC22D3, TXNIP, UBXN4, VAV3, VNN1,
VPS13B, VTCN1, WFDC2, WIPI1, YPEL5, ZIC1

Down-regulated or lower (163):
MCM2 RFC3 MCM7 CDC6 MCM10 SHCBP1 MSH6 NOP56 ANP32E CSE1L DKK1 MCM6 TNC TFAM GINS1 TMEM158 AURKB DONSON NEK2 PIMREG RRM2 DUSP4 COTL1 CENPN CCND1
STEAP1 RANBP1 FOSL1 KIF18B MELK SPRY2 PARP2 PCNA PBK CDC25A PHLDA2 BIRC5 MCM3 TUBB4B ASPM SEPTIN11 CDCA3 STMN1 TOP2A PHLDA1 PHGDH GAL CCNF RACGAP1 QDPR
DLGAP5 SPAG5 DUSP6 HMMR EXO1 TMPO MYBL2 LMNB2 H4C3 DEPDC1 MKI67 CCNB2 CCNA2 NETO2 CDH2 HBEGF TRIP13 LBR TTK PMP22 TPX2 NCAPG DLC1 UBE2S SUV39H1
BUB1 KIF11 AURKA PLK1 CDC45 HJURP CDK1 LIG1 IER3 HMGB2 EZH2 YWHAB ANP32B INHBA DBF4 LMNB1 ESPL1 TSPAN8 SMC1A EXOSC9 VRK1 CDCA8 TXN CEACAM1 KIF4A
UAP1 ASF1B KIF14 RFC4 ATAD2 TPRKB UBE2C PRC1 PTTG1 ZWINT TACC3 CEP55 SLC27A2 SRM RRM1 GINS2 ANPEP HMGA2 DDAH1 ANXA3 MCM4 SERPINE2 PRPF4 NUSAP1 NDC80
RFC2 KIF20A TMEM97 DHFR FABP1 GTSE1 PCLAF TFF3 TYMS SPDL1 FEN1 APOBEC3B MAD2L1 PRIM1 NCAPG2 LTF CENPA NPY MALL CCN1 PNP DCK MCM5 H2AZ1 FANCI
FOXM1 CENPU CKS2 DTL SMC4 EIF4EBP1 CDKN3 CDC20 SLC20A1 CENPF YKT6 CKS1B UPP1
